Organism: Homo sapiens
Source: Enrichr library LINCS L1000 Chem Pert
Set type: genes differentially expressed after treatment with a drug or compound
Resource: https://clue.io/

Up-regulated or higher (33):
ADAM17, ALDOA, ALG12, ALPG, AP1S1, ARID4B, CASKIN2, CD47, CDC20, CLEC1B, DSG2, HMOX1, HTR5A, IDUA, IFT122, IGHMBP2, ITCH, ITPR1, KCND3, KCNMA1, MARS1, MISP, NPHP4, PGGT1B, PPFIBP2,
PPIA, PRR14, RELB, SPICE1, TDRD3, TIMM9, XRCC4, ZWINT

Down-regulated or lower (18):
- ABCD1 (ATP binding cassette subfamily D member 1)
- ADSS2 (adenylosuccinate synthase 2)
- BLK (BLK proto-oncogene, Src family tyrosine kinase)
- CALU (calumenin)
- CD7 (CD7 molecule)
- CEP135 (centrosomal protein 135)
- DIAPH1 (diaphanous related formin 1)
- EGFR (epidermal growth factor receptor)
- HADHB (hydroxyacyl-CoA dehydrogenase trifunctional multienzyme complex subunit beta)
- POLR1HASP (POLR1H antisense, pseudogene)
- ZNF839 (zinc finger protein 839)
- ZNF84 (zinc finger protein 84)
- ZNF862 (zinc finger protein 862)
- ZNF93 (zinc finger protein 93)
- ZNRF4 (zinc and ring finger 4)
- ZP2 (zona pellucida glycoprotein 2)
- ZPBP (zona pellucida binding protein)
- ZRSR2 (zinc finger CCCH-type, RNA binding motif and serine/arginine rich 2)

Gene list: CPC017 MCF7 24H-clemastine fumarate-10.0
